Organism: Mus musculus
Source: KnockTF
Method: differential expression after knockdown or knockout of a transcription factor or cofactor; direction is not given

Most changed genes, in the source's order (500):
Nr4a1, Slc30a2, Egr1, 3830403N18Rik, 1700001G11Rik, Chrnb4, Gm6793, Otof, Stac, Traip, Qprt, Doc2b, Bhlha9, Samsn1, Rgs9, Polq, Nlrp3, 4933413J09Rik, Pcdhb7, Lsr, Syndig1, Slc6a13, Ssmem1, A730020E08Rik, Ihh,
Cybrd1, Ccdc116, Depdc7, Efcab11, Rerg, Gem, Parpbp, Ugt1a7c, Mmp25, 4833422C13Rik, 1700048O20Rik, A730056A06Rik, Eya1, Dkk2, Syt9, Aqp2, Fam169a, Slc9a2, Phldb3, Mak, Egr3, Esm1, 4933430I17Rik, Gpr176, Trem2,
Adarb2, Atf3, 1700123M08Rik, Krt19, Rpl24, Prdm5, Ciroz, Fos, Cbs, Catsper3, Cd96, A930017M01Rik, Morn5, Defb30, Gzmk, Vwa7, Tnnt1, Myo18b, Wnt9b, Homer2, Smim5, Scimp, Hrh1, Shcbp1, 4933405L10Rik,
Pdxk-ps, Gbx1, Serpinf2, Nlrp1c-ps, Tmem52, Rho, Gm7609, Dtx1, Lrrc8e, Slc25a31, Ccdc38, Pabpn1l, Dusp1, Pcdh11x, Gm10778, Vash2, Lhx1, Fras1, Efcab8, Sik1, Ano4, Foxo6, Serinc2, Crip3, Sptlc3,
A830009L08Rik, Chrm1, Mag, Neil3, Slc6a2, 1700048M11Rik, 6330418K02Rik, Sh2d7, Lrrc19, 2010106C02Rik, Tmem132e, Gm3264, Nsg2, Wdr27, Ak5, Tdrd12, Mmrn1, 4930461G14Rik, A330041J22Rik, Rspo4, Calr4, Ier3, Scg3, D430041D05Rik, Naaladl1,
Serp2, Ark2c, Cacna2d3, 1500009L16Rik, Gm128, Ermap, Plk3, Hhipl1, Acp3, Nr4a3, Mup3, Masp2, Wdr89, Ccdc150, Aldob, Muc5b, Zfp811, Rtbdn, Fabp7, Ccl2, Ccl21a, Tmt1a3, H2-Oa, Clec4d, Colec11,
Cxcr2, Racgap1, Duoxa1, Ptprt, Tmem150c, Ddit4l, Arl13a, Nhs, Dazl, Slco5a1, Raet1e, Hmcn1, Il7r, Sync, F5, Clec12b, Zfp957, Nanos1, Lrrc69, Acan, Mroh8, Spdya, Ntng1, Abhd1, Ccnb1,
Fosb, Mst1, Cpne5, C130050O18Rik, Adamts20, Npl, Sv2c, Bcl2l14, Adam5, 5830432E09Rik, Mrgprh, Extl1, Pmaip1, Kcnk13, Thpo, Chgb, Zfp593, Gcsam, Tgm7, S100a9, Irs2, Plcxd1, Rnf17, Itih4, Cyp4f18,
A230009B12Rik, Nyap1, Lrrn3, Hsd11b2, Lilra6, Clec5a, Sctr, Gm10814, Lsamp, Mb, Slc14a1, Psd2, Lax1, Aqp4, Tnf, 4930579K19Rik, Kcnj15, Pcsk9, Alb, Gli3, Trim46, Has1, Fank1, Gm11201, Gtse1,
Amh, Trim43a, Glycam1, Nell1, Itih3, Prf1, Tlr12, Alx4, Fxyd3, Stab2, Cdc50b, Cdh6, Gm16596, Zfp459, Cenpf, Map7d2, Ebi3, Fam167a, Prr15l, Prr11, Ppp1r3g, Pfn4, 2700069I18Rik, Dscc1, Il21r,
Ttc9, Gm21057, Lca5l, Mfsd2a, Got1l1, Cyp2b10, Emilin3, 4930509E16Rik, P2ry10, 1700003F12Rik, Adam3, Tmem150b, Dusp8, Xkrx, Atp2b2, Krt36, Ces1e, Tox, 4930547E08Rik, Pdf, Pla2g4c, Lrrc18, Slfn10, Cenpm, Tespa1,
A630023A22Rik, Ccdc92, Sult5a1, Pak1, Dnali1, Ccl22, 4930480G23Rik, Cilp2, Eya4, Sprn, Aanat, Best3, Pcdhac2, Tasl2, Dmc1, 0610039K10Rik, Atp6v1b1, Pnma5, Tenm1, Hsf3, Cish, Lef1, Pcdhb4, Palm3, Nuggc,
Cdkn3, Atp7b, Fam131c, Gm14634, 3300002I08Rik, Zfp36l2, Nr2f1os, Trim43c, Dct, Ankfn1, Unc5c, Xirp1, Tns4, Pla2g3, Ear2, 9330020H09Rik, Ank1, Shd, Hsf2bp, Artn, Gm7367, Prrx2, 1600029O15Rik, Gimap7, Gm21284,
Abra, Tigit, Gria4, Pcdhb3, Fgf21, Gabbr2, Igfn1, Ndst3, Slc17a8, Asb18, Frmpd1, Cd22, Cmtm5, Usp13, Ca1, Ydjc, Mfap4, Tmigd1, Zfp90, Gm8369, Gpr31b, Mis18bp1, Gpat2, Mrgprf, Cnga3,
Bfsp1, Ttc39d, 4930455H04Rik, Chsy3, Gabrd, Gm2447, Ncr1, 2700099C18Rik, Aldh1a2, Msh4, 4930507D05Rik, Asphd1, Gm1123, Elfn1, Caps2, Ifng, Tnfsf9, Mastl, Liph, Slc25a14, Ceacam2, Tmprss4, Vpreb3, Spta1, Chn2,
Pitx3, Gm4952, Slco1a4, Gm15421, Abcb6, Dgkg, Hspa1a, Npnt, Ect2l, Slc27a5, Aqp3, Sgpp2, Vmn1r58, Rasgrf1, Cabp7, Junb, Arl5c, Gadd45g, Klk10, Ltb4r1, AU041133, Ptgds, Prr16, Cacna1b, Cox6a2,
Irx2, Grap2, Nts, Chtf18, Gm15713, Rab19, Nlrp5-ps, Sack1f, Nr1h4, Cdh11, Nr4a2, Irf4, Sptbn4, 5430402O13Rik, Tbc1d21, C6, Treml2, Gm17745, Crb3, Bend4, 4930578M01Rik, Smpd5, Nt5dc2, Gprc5a, Cenpe,
Klra2, Matn4, Izumo1, Apold1, Tcte2, Ccl8, 4930562C15Rik, Slc6a20b, Barx2, Klri2, Tnfrsf13c, 1700108F19Rik, Gm12159, Ankrd53, Mns1, Cda, Itih2, A1bg, Gbp11, Tmem132b, Lypd1, Miat, Gm4349, Loxl4, A230020J21Rik,
Aspm, Adcy1, Ndc80, 9030619P08Rik, Unc80, Tomt, Eomes, Cldn9, 1700047M11Rik, Dusp14, Cers3, Ogdhl, Zfp689, Fstl3, Cntd1, Nme5, 1700047G03Rik, 5730405O15Rik, Gm14858, Uchl1, Tnfrsf26, Fkbp1b, Tnc, Hcn4, Pdzk1ip1,
Cxcl17, Tex9, Trim15, Tssk2, Pacsin1, Cpb2, Sbspon, Abcc8, Cd79b, Gm3086, Nphp4, Gckr, Hcn2, Fcrla, Gypa, Gm10416, Ctse, Cand2, Inpp5j, Pcdhb15, Spns3, Lsmem1, Amn, BC064078, Cdk5r1

Perturbed factor: Mecp2 (DataSet_11_253)
